Set: JAZF1
Species: Homo sapiens
Database: Harmonizome dataset LINCS L1000 CMAP CRISPR Knockout Consensus Signatures
Description: JAZF zinc finger 1. This gene encodes a nuclear protein with three C2H2-type zinc fingers, and functions as a transcriptional repressor. Chromosomal aberrations involving this gene are associated with endometrial stromal tumors. Alternatively spliced variants which encode different protein isoforms have been described; however, not all variants have been fully characterized [provided by RefSeq, Jul 2008] (NCBI Entrez Gene Database, 221895)
Link: https://ncbi.nlm.nih.gov/gene/221895
Set type: gene perturbation
Association: gene-gene associations by differential expression of gene A following perturbation of gene B
Measurement: gene expression by L1000 assay

Increased expression (250):
HS2ST1, MAD2L1, POLE2, TFPI, RPA3, AKR7A2, NMU, CCNA2, NUSAP1, GAPDH, OIP5, ITGB3BP, DPYD, DEK, KIF20A, BIRC5, SPC25, DLGAP5, PRKACB, LEPR, SLC6A8, MMP12, LSM2, DCK, ACTL6A,
CD40, VCAM1, RPS5, LBR, CKS1B, TRMT5, PRDX4, DCXR, LGALS13, MCOLN1, SLC37A4, PRPF4, RAD51AP1, RXRA, NBL1, NUCKS1, TMEM158, RACGAP1, IGFBP1, RAPSN, PSPH, INSIG1, RAD23B, UBE2E3, ZDHHC4,
TMEM38B, GINS1, BCHE, HMGN4, SNRPB, RANBP1, KIF15, HMGB2, IL7, TSPAN6, NDC80, NEK2, TMX1, ENO1, RMI1, ILF2, SERPINF1, TMEM106C, ITGAE, TNFSF10, WFDC2, SEC23A, RNF5, NTS, TMEM45A,
PAQR3, DUT, ENO2, NSL1, HSPA13, HADHA, LMNB1, FBXO5, ECT2, GCHFR, SDHAF3, MANEA, AKR7A3, TK1, CHEK2, IGFBP2, CDC25C, ELOVL6, NEIL3, PGAM1, TMEM106B, CASP1, SRD5A1, SLC16A1, TRIB2,
PIR, NRGN, TMA16, SNX10, PRIM1, PRC1, KIF18B, CDKN3, ARNT2, CYFIP1, ANP32E, SPTSSA, SMC1A, TOP2A, FANCG, TMPO, TMEM14B, CDK1, BCL7B, CDKN2C, GNG10, YEATS4, NIPSNAP2, COMMD8, PLSCR4,
PSMD3, CHN1, RBM3, FADS1, NHS, ATF1, NCAPD3, STMN1, CDC23, IFT52, PTTG3P, PRKAR2B, APOC2, NPM3, HMMR, PSRC1, ASPM, PIMREG, PRDX2, CCNB2, CEP55, C1orf174, ELOVL5, TTC33, SELENOF,
APOBEC3B, ARFGAP3, PCGF2, PTK7, CSRP3, MCM6, SKIC8, SAP30, PBK, GANAB, SOCS5, PXMP2, PPA2, DTWD1, UBE2C, CDCA4, GET1, MSMO1, TMEM14A, COPS4, FABP6, STOML2, NUP160, OSBPL8, THAP7,
CPOX, CST3, PSIP1, SAXO6, RRAGA, OGFOD3, OAZ1, FANCL, CPB1, MMRN1, NAGA, NR2F1, SNRNP40, MDK, MEIS2, CSTA, RRM2, RARRES1, NREP, CNN3, KIF11, HMGB1, HMGN2, ANKS1B, POLE3,
BUB1, F12, PARPBP, KMO, NUP54, THAP12, GTSE1, EFCAB11, SREBF1, C1orf115, RLIG1, KLHDC3, TTK, LPAR6, ADRA2A, MCM2, AGA, ADORA2B, AKAP7, GEMIN2, SKP2, RFC3, FOXM1, WDR7, COMMD10,
PLCB1, APIP, CYP1B1, SEMA4C, SMC2, HPF1, KIF18A, CENPM, GRB7, NUDT2, DRC9, EZH2, MPP1, TMEM165, EXTL2, FBXO3, XRCC6, HAT1, DTYMK, METTL4, NMT2, STEAP1, AURKA, H2AZ1, ACP2

Decreased expression (249):
IFI27, HSPA1A, GPRC5A, CRYAB, GNAS, HSPB8, MX1, ISG15, FLRT3, TFPI2, ATP6V1D, S100P, MAP7, CDKN1A, IFI44L, PLAAT3, MIR22HG, IFIT1, IER5, NRCAM, ZMAT3, IFI6, HMOX1, ANXA3, TENT5A,
RFTN1, AMOTL2, TRIM22, MVP, LAMB1, ATF3, BLNK, SLC38A1, G0S2, FN1, HTRA1, ECM1, INHBA, DDX21, RHOBTB3, LCN2, MGLL, SCGB2A2, NEBL, DNAJB2, MB, MAP1LC3B, SCGB2A1, FHL2, NEAT1,
TNIP1, NFATC3, FILIP1L, TTC39A, IRF7, TACSTD2, CLTB, ZNF91, S100A11, ANKRD11, BMP2, DHRS2, WIPI1, CLIC3, AREG, AUTS2, TNFRSF10B, PRSS23, SCGB1D2, TRIP6, AK1, RAB11FIP1, SEMA3B, NPIPB3, ZBED2,
CHD7, IGF1R, HOPX, PMAIP1, MFAP5, NUDT9, PXDN, APOD, SLC2A10, GADD45A, SPOCK1, RND3, MKNK2, ZMYND8, TUFT1, PTHLH, SYNE1, GSTP1, S100A10, KCNJ15, TM4SF1, EPS8L2, DOCK9, USP47, CYP4B1,
TNNC1, PLK2, CDV3, INAVA, CADM1, DNAJC2, GDF15, RRAGD, LGALS3BP, TSC22D2, LAT2, TIPARP, RHBDF1, FIS1, KLF6, CUX1, RRS1, DKK1, PTK2B, RPS27L, GAREM1, SSBP2, DKK3, LRRFIP1, EHD3,
ISG20, GOLGA8A, MICAL2, KCNJ16, RGS5, MICAL1, KRT7, INPP4B, CCND3, EPB41L3, IL1B, SPINK1, CNTN1, RRAGC, ARHGAP29, ARAP2, TNFRSF12A, EGR1, VPREB1, AZGP1, MET, CRISP3, ABAT, COL16A1, MBL2,
CCN2, IFIT3, SRPX, SPATS2L, FOXO1, IRF9, MYOF, ARPC1B, TCTA, AMIGO2, RET, SGK1, SERPINB8, HERC6, QPCT, EIF6, ANXA1, GAB2, KANK1, LAMA2, VAMP1, GPNMB, MYC, PEBP1, RPS4Y1,
KRT23, FSTL3, UCP2, OAS3, DUSP4, DAAM1, CHGB, BTG2, JAK1, PPP1R15A, TNFAIP3, CTSD, CRK, MXRA7, PODXL, CAPN3, STC2, TMCC1, GPX3, LAMP5, H2AC6, SFRP4, RSAD2, PFN2, ABLIM1,
PHLDA3, CDA, MAST4, OAS1, SMURF1, POLR2J4, QPRT, RBMS1, IL1A, KLF4, S100A14, SERPINB2, TACC2, LMCD1, KLK10, DMTF1, SQSTM1, CA12, PXDC1, PGBD5, KLK5, SP100, SIK1, AKAP8, RCAN1,
SMAD7, HBEGF, HSPH1, WWC1, THBS2, SP110, AKR1C2, FAM107A, RETREG1, TGFA, TPBG, DYNLL1, PKD1P1, SMAD3, ALAS1, EPS8L1, YPEL5, CSRP2, PEG10, KLK11, BIN1, CTSL, ZIC1, MT1X
